MYO18A
Homo sapiens, CM4AI KOLF21J CRISPRi Gene Perturbation Atlas, Harmonizome

Up-regulated genes (225):
FOXS1 CYTH4 GRXCR1 CD160 MEFV TMCO4 FGF9 CHRDL2 FIMP1 OR6C74 KCNA7 C11orf91 OPALIN SYTL4 RGCC CCNO GJA5 GRIN2C MMP7 MAS1 GSTZ1 CASP7 FAM3D SLC17A3 SCN3A
FKBP4 ATP13A5 TNFRSF9 THEM5 PRKX COL6A5 UBAP2 ZNF679 WEE2 IL24 HHATL MED1 RNF168 TGM3 TXNDC8 NUTM2F KCNF1 GOLGA8J CRYGA PRR35 SLC34A1 DNAAF6 SMCO1 STING1 USP39
SEPTIN2 TRPM2 ANXA2R CLCA1 ATP8B4 TOM1 MLN UMODL1 SLC39A12 PCDHB1 EIF3B UNC13C FGFBP3 TLR4 CRB1 STARD6 RAPSN CLCNKB ZNF580 NXNL1 CELF3 STK16 PCDHB12 DNAJB13 MFSD12
ZNF831 NOTCH2NLR PRR15L ABLIM3 NHLRC4 RNF183 C16orf78 ATRX GPR22 PCDHGB1 FAM50A ARID4B CCDC178 PRR22 MPL ADRB3 P2RY13 C11orf16 RTN4RL1 LUC7L CA9 DCST1 UBE2L5 TBX15 SLC35G5
CFAP97D2 TEX19 MS4A12 MAGEA12 TMC2 MOV10L1 PCDHGA9 OSTN NPHS2 NPY1R LOC124903233 NAXE TENM3 CCN6 BDNF CLNK COX7A2L EPCIP PTCD2 F11 SUN3 CXorf49C SAMD7 HORMAD1 PGAM4
GAD2 MS4A13 CRYBB2 GPR149 PRR20G HTRA4 C11orf87 BTC SLC39A6 EDA WNT16 ZMYND10 ADH1C LGI1 MDFIC2 HAL SLC25A4 ZNF621 OOSP1 SLC22A13 TMEM121 CCR3 PRSS27 MMGT1 LST1
SRL RERGL NIPSNAP2 FOXC1 IER3 UTS2 C2orf66 IL23R FER SLC26A9 C7orf25 ENOSF1 GATA3 SCNN1D FSCN2 RPEL1 ETV3L CFAP65 TNFRSF19 BLID C1orf74 WDR64 PLPP4 IWS1 SCGN
KCNE2 AIPL1 SPATA9 LMX1B RNASE9 NPAS4 PTHLH CFAP107 LAPTM5 PVRIG PMPCB CCNB3 RHOXF2 OPRL1 SLC22A8 STKLD1 ADRA1D PHLPP2 ERVV-2 BDKRB1 RSPH10B FGG OASL MAGEA2B CYS1
VSIG10L2 KCNE4 MUC1 AKNAD1 HBP1 STMND1 LOC124903372 NACA2 STX10 LIPJ CLEC14A CXCL16 SKOR2 FCHO2 ANXA8 RMP64 PITRM1 BTBD19 CLEC6A CMTR2 CTAG2 MAG NPIPA2 FETUB TRIM77
